Organism: Homo sapiens
Source: Harmonizome dataset NIBR DRUG-seq U2OS MoA Box Gene Expression Profiles
Set type: drug perturbation
Association: gene-drug perturbation associations by differential expression of gene following drug perturbation
Measurement: gene expression by RNA-seq

Increased expression (3):
ANO9, COMMD6, FGF21

Decreased expression (8):
ZFYVE26, SLC25A28, POLR3H, EPHB2, AP1G1, FAM156B, WASHC2A, ATP13A3

Gene list: BF-32-CI54_1uM
Dose=1uM (Novartis)
